Gene set: MGS832 Murine age24wk heart high fat diet lira treated v untreated GSE25515
Species: Mus musculus
Database: Enrichr library SysMyo Muscle Gene Sets
Study: GSE25515
Set type: genes differentially expressed in disease samples or models against controls
Resource: http://sys-myo.rhcloud.com/

Down-regulated or lower (129):
Flacc1, Cebpb, Tas1r1, Slc38a4, Tyw1, Tbc1d10a, 2410022M11Rik, Sparc, Pgap2, Gm14133, Fars2, Mesp1, Tiparp, Sh2d2a, Rgcc, Henmt1, Tpm4, Adgrl2, Syp, Myocd, Itgb7, Myl12a, Ciart, Aspn, H2-Oa,
Sema6b, Cox6b2, Retnla, Bgn, Bnipl, Noct, Apold1, Slc13a4, Deptor, Polr1e, Atcayos, Vwa3a, Smap2, Cyp4f13, Cpne6, Ell2, 3000002C10Rik, Eci2, Nradd, Fxyd2, Tnni2, Crybg2, Rasd1, 1810019D21Rik, Pramel13,
Coq10b, Ptprr, Smyd2, BC005561, Tdpoz1, Dhrs1, Tsc22d3, Hspb3, Mrm1, Depp1, Postn, Kctd16, Ino80c, Gimap5, Igfbp7, Arrdc3, 6330409D20Rik, Adgrb1, Coxfa4l2, Phb2, Pxmp4, Ctla2a, Ackr3, Zscan20, Chpf2,
Slc39a11, Ntsr2, Hdc, Iqcc, Aoc3, Aym1, Mfhas1, BC089491, Kctd17, Sik1, Fads3, Ide, Ogfr, Prdm10, Ddit4, Edem2, Sobp, Tcim, Wt1, Pgm5, Acta1, Sh2d3c, Ift122, Slc25a25, Fbxo17,
Eif2s3y, Thumpd2, Cpeb4, Mcam, Mxra7, Flad1, Ccnd1, Rbp7, Plcg2, Ywhag, F2r, Ctla2b, Slc36a2, Stc1, Csk, Slc10a6, Srpx2, Serpina11, Fam78a, Slc38a1, Sirt5, Krt84, Rlf, Prkaa2, Atoh7,
S1pr1, Hspa12a, Mtfr2, Col1a1
